Organism: Homo sapiens
Source: Harmonizome dataset LINCS L1000 CMAP Signatures of Differentially Expressed Genes for Small Molecules
Set type: small molecule perturbation
Association: gene-small molecule associations by differential expression of gene following small molecule perturbation
Measurement: gene expression by L1000 assay

Increased expression (76):
- KRT16 (keratin 16)
- S100A2 (S100 calcium binding protein A2)
- S100P (S100 calcium binding protein P)
- CA1 (carbonic anhydrase 1)
- IFRD1 (interferon related developmental regulator 1)
- AZGP1 (alpha-2-glycoprotein 1, zinc-binding)
- DUSP5 (dual specificity phosphatase 5)
- PTPRE (protein tyrosine phosphatase receptor type E)
- CHAC1 (ChaC glutathione specific gamma-glutamylcyclotransferase 1)
- HSPA8 (heat shock protein family A (Hsp70) member 8)
- DSG3 (desmoglein 3)
- ELOVL6 (ELOVL fatty acid elongase 6)
- HSPB1 (heat shock protein family B (small) member 1)
- MT1F (metallothionein 1F)
- NFATC3 (nuclear factor of activated T cells 3)
- RHOB (ras homolog family member B)
- OSER1 (oxidative stress responsive serine rich 1)
- SFN (stratifin)
- JCHAIN (joining chain of multimeric IgA and IgM)
- DNAJB2 (DnaJ heat shock protein family (Hsp40) member B2)
- CAV1 (caveolin 1)
- ASNS (asparagine synthetase (glutamine-hydrolyzing))
- GCLM (glutamate-cysteine ligase modifier subunit)
- HSPA1A (heat shock protein family A (Hsp70) member 1A)
- PDLIM5 (PDZ and LIM domain 5)
- EGR1 (early growth response 1)
- IRF4 (interferon regulatory factor 4)
- CSTA (cystatin A)
- 1060P11.3
- DST (dystonin)
- ME1 (malic enzyme 1)
- MAFF (MAF bZIP transcription factor F)
- SIK1 (salt inducible kinase 1)
- THBD (thrombomodulin)
- LSM5 (LSM5 homolog, U6 small nuclear RNA and mRNA degradation associated)
- KRT6A (keratin 6A)
- JUN (Jun proto-oncogene, AP-1 transcription factor subunit)
- HSPB8 (heat shock protein family B (small) member 8)
- CORO1C (coronin 1C)
- MMP3 (matrix metallopeptidase 3)
- KRT5 (keratin 5)
- CTSL (cathepsin L)
- S100A12 (S100 calcium binding protein A12)
- TNFAIP6 (TNF alpha induced protein 6)
- ANXA3 (annexin A3)
- PPIF (peptidylprolyl isomerase F)
- UGDH (UDP-glucose 6-dehydrogenase)
- HSPA6 (heat shock protein family A (Hsp70) member 6)
- CDKN1A (cyclin dependent kinase inhibitor 1A)
- STK17A (serine/threonine kinase 17a)
- DDIT4 (DNA damage inducible transcript 4)
- TRIP6 (thyroid hormone receptor interactor 6)
- SORD (sorbitol dehydrogenase)
- HBD (hemoglobin subunit delta)
- CXCL8 (C-X-C motif chemokine ligand 8)
- FOSL1 (FOS like 1, AP-1 transcription factor subunit)
- UGCG (UDP-glucose ceramide glucosyltransferase)
- JMJD6 (jumonji domain containing 6, arginine demethylase and lysine hydroxylase)
- TES (testin LIM domain protein)
- NR4A1 (nuclear receptor subfamily 4 group A member 1)
- KRT17 (keratin 17)
- HBEGF (heparin binding EGF like growth factor)
- FHL2 (four and a half LIM domains 2)
- CXCL1 (C-X-C motif chemokine ligand 1)
- IGKC (immunoglobulin kappa constant)
- NAMPT (nicotinamide phosphoribosyltransferase)
- TUFT1 (tuftelin 1)
- IFI27 (interferon alpha inducible protein 27)
- KRT6B (keratin 6B)
- EGR3 (early growth response 3)
- PPP1R15A (protein phosphatase 1 regulatory subunit 15A)
- HMOX1 (heme oxygenase 1)
- HBB (hemoglobin subunit beta)
- G0S2 (G0/G1 switch 2)
- TFF3 (trefoil factor 3)
- GUSBP11 (GUSB pseudogene 11)

Decreased expression (35):
- SORL1 (sortilin related receptor 1)
- SFRP1 (secreted frizzled related protein 1)
- CFI (complement factor I)
- ALDOB (aldolase, fructose-bisphosphate B)
- WT1 (WT1 transcription factor)
- GNS (glucosamine (N-acetyl)-6-sulfatase)
- ENPP2 (ectonucleotide pyrophosphatase/phosphodiesterase 2)
- NTS (neurotensin)
- VDAC1 (voltage dependent anion channel 1)
- SH3BGRL (SH3 domain binding glutamate rich protein like)
- GATA2 (GATA binding protein 2)
- RARRES1 (retinoic acid receptor responder 1)
- ROBO1 (roundabout guidance receptor 1)
- PRKCA (protein kinase C alpha)
- SCD5 (stearoyl-CoA desaturase 5)
- PEG10 (paternally expressed 10)
- NUSAP1 (nucleolar and spindle associated protein 1)
- EDNRA (endothelin receptor type A)
- SPON1 (spondin 1)
- NUP107 (nucleoporin 107)
- FBLN1 (fibulin 1)
- GUCY1A1 (guanylate cyclase 1 soluble subunit alpha 1)
- GPRC5B (G protein-coupled receptor class C group 5 member B)
- BMP4 (bone morphogenetic protein 4)
- FAP (fibroblast activation protein alpha)
- MEIS2 (Meis homeobox 2)
- MDK (midkine)
- GUCY1B1 (guanylate cyclase 1 soluble subunit beta 1)
- HOXA10 (homeobox A10)
- XIST (X inactive specific transcript)
- LRRC17 (leucine rich repeat containing 17)
- MEIS1 (Meis homeobox 1)
- ADH1B (alcohol dehydrogenase 1B (class I), beta polypeptide)
- HOXA5 (homeobox A5)
- SLC3A1 (solute carrier family 3 member 1)

Gene set: BRD-K77547920_-666_HT29_6.0_h_10.0_um
